Organism: Rattus norvegicus
Source: Enrichr library TG GATES 2020 (part 1 of 2)
Set type: genes differentially expressed in rat or human cells and tissues after a compound
Resource: https://toxico.nibiohn.go.jp/english/

Genes (3244):
Arhgef19, Trmt61a, Whr1, LOC102547700, Slc7a1, Tsc22d1, Acadm, Pgrmc2, Lyrm9, Casp4, Slc45a3, Eif3i, Plin2, Psmg4, Psmb9, Wdr48, Rbm39, Epc2, Msra, Galnt4, Vldlr, Slc3a2, Trim39, Nsd3, Rdx,
Mycn, Akap12, Cib2, Epha4, Lin54, Akr1c3l1, Sh2d4a, Cgref1, Atp6v0a2, Ccp110, Ino80b, Mpeg1, Cd44, Bst2, Nedd4l, Stub1, Kmo, Abce1, Fgl1, Trmt1l, Ggct, Taf1c, Blm, Gpt2, Cyp4f6,
MCHM2, Fnip2, Ptpn3, Sesn1, U2af1l4, Ptpn21, Asph, Arl6, Nr1h3, Abcd1, Tcn2, Pcf11, Crebzf, Rnps1, Sertad1, Gch1, Slc35b1, Srpra, Gins1, Tmem115, Ier3, Afm, Rab2a, Ubqln4, C1h19orf48,
Zc3h8, LOC102550246, C2cd2, Uso1, Cdh2, Sys1, Amigo3, Pja2, Mdfic, Kank2, Mgat2, Zfp330, Rnf227, Hspa5, Dnajb9, Utp15, Mllt11, Sdha, Cisd3, Lrp5, Fabp12, Adsl, Adamts12, Top2a, LOC102554525,
LOC100909782, Gatb, Pprc1, Prelid2, S100a10, Btbd2, Pitpnb, LOC103690347, Tmx3, Rnf111, Pdcl1-ps1, Nrg1, Ppm1d, AMD2, Tubgcp3, Efna5, Mturn, Mettl22, Gpm6a, Eif3g, Map3k6, Galm, Srfbp1, GM44505, Nploc4,
Rbfa, Ube4b, Gars1, A1cf, Ublcp1, Gtpbp2, Gmppa, Dera, Vasp, Fen1, Lmo7, Srsf10, Prok1, Serpine1, Cdk5rap3, Nudt14, Ankrd27, Scarb2, Vegfb, ZMIZ1OS1, Tusc2, Ankrd28, Chka, Cyfip2, Atf3,
Gpn1, Bloc1s4, Nat10, Sdsl, Psmg2, Fam110a, Rbm33, Taf10, Asgr2, Ergic3, Tnfaip8l1, Nme2, Gm2a, Htra1, Nde1, Alg12, Itpr2, Cdca4, Kif21a, Serpina6, Dynlt3, Kctd15, Polr1b, Rpa2, Txnl4b, Hsd11b1,
Pomgnt1, Parp6, Helz2, Nudcd2, Cdkn1a, Nhsl3, Rangap1, Serp1, Zfp395, Med7, Atf4, Ces1e, Shf, Gtf2e2, Klhl15, Arhgap39, Uchl3, Vps26c, Zwilch, Tut7, Serf1, Taf12, Axin1, Znhit6, Stk16,
Tmem150c, Depdc1b, Pls1, Mrpl47, Zfp780b, Nipsnap3b, Agrn, Fam216a, Atrn, Mesd, Rhbdf2, Id4, Cep85, Rrp15, Atosa, Nup93, Pxdn, Dhrs7, Zcrb1, Gtf2h1, Dnajc3, Lrp1, Rbl1, Proser2, C2h4orf46,
Syncrip, Ezh2, Hsd17b10, Kiaa0040, Lpar6, Pdk2, Spring1, Snrpd1, Ltbp4, Prmt5, Gnpnat1, Pcna, App, Ak6, Cdip1, Hdhd2, Cyp19a1, C8a, Cdv3, Nsun5, Col8a1, Serpinb1a, Kat6b, Nuf2, Cks2,
Tmem248, Chmp6, Ccdc25, Fam220a, Qpct, Pno1, Slf2, Gnmt, Tgfbrap1, Dglucy, Ipo7, Cyp2j3, Timp3, Ccna2, Slc17a2, Bltp3a, Maob, Iars1, Adgrb1, Ostn, Rpf2, Ccdc86, B4galt5, Dnajc21, Fam72a,
Mpv17l2, Akr1b15, Alkbh3, Klf4, Eif2d, Kiaa1958, Them4, Gtse1, Ap3m1, Cox17, Nvl, Sidt2, ENO1B, Nol11, Adhfe1, Pclaf, Mbd3l1, Kif22, Etl4, Plekhm2, LOC102552625, Rab40b, Rnf181, Pex19, Zcchc24,
Esyt1, Ptprn2, Cabcoco1, Tbl3, Hacd3, Phgdh, Yipf5, Pter, Zyx, Arfgap1, Nipsnap1, Ubxn2a, Rai14, Xrcc2, Inhbc, LOC100911534, Nr2c1, LOC100911498, Klf10, Hars1, Ap1s3, Fads1, Nucleolin, Cyp4f1, Dut,
Nudt12, Arf6, Atf6, Lysmd4, Gprc5c, Mterf3, Aacs, Lamb1, Zfp729, Ptgr1, Mov10, Kntc1, Mmrn2, Abhd13, Rrp12, Cxcl11, Lpin1, Trabd, Mapre1, Golm1, Pgp, Ednra, Palb2, Mbtps2, Rad1,
Rbl2, Smc5, Aldoc, Nmt2, Uchl5, Aurka, Il7r, Trmt112, Slc38a2, Wac-ps1, Plk4, Chaf1b, Rad18, Rps3, Smad4, Pard3, Klf3, Ero1b, Kifc2, Blvra, Nop58, Mcts2, Acer3, Gjb1, Kansl2,
Smim11, Scarf1, Rbp1, Tubb6, Tstd3, Lig1, Plekhf1, Nlrc5, Plekhb1, Stap2, Olr59, Rab5if, Naa10, Lin9, Trub1, Cxcr5, Lin7c, Bzw1, Prmt7, Ube2s, Dcaf5, Slc46a3, Ivd, Zscan5b, Ppfia1,
TMEM167, Stx2, Sumf2, E2f5, RGD1564480, Etv3, Tp53inp1, Dhx58, Dhfr, Cdk2ap2, Zfyve1, Nelfe, Thrsp, Cpsf6, Clec10a, Spon2, Cyp39a1, Ncapd2, Apex1, Tom1l2, Pold2, Kdelr2, C4bpa, Fbxl6, Tmem53,
Mipep, Wipf1, Arl6ip4, Fastk, Ccdc107, Ccnyl1, Hltf, Vamp2, Rfc3, Selenom, Rgp1, LOC120102855, Mapk9, Cadps, Hook3, KIS2, Fmo2, Xylb, Hnrnpul1, Pygl, Hmgcs2, Hes1, Serpina4, Fam204a, Pole4,
Cipc, Ube2g2, Nrf1, Enpp3, Magi3, Mettl3, Slco1a6, Qars1, Cuta, Cnot12, Pced1b, Tk1, Fbxl14, Tyms, Gin1, Twf1, Trmt2a, Unc5b, Ncoa5, Stxbp5, Plpp2, CBM2, Sert1, Ube2t, Mad2l1,
Nthl1, Psme3ip1, Stk40, Ufd1, Lgals3bp, Pus7l, Ifi27l2a, Slc25a23, Cdca3, Emc8, Sox4, Cdadc1, Kctd20, Echdc2, Prcd, Stat2, Cutal, Arpp19, Poglut2, Pla2g12a, Il4r, Hnrnpa2b1, Tpcn1, Abcc9, Ehd3,
Erlin1, Btd, Sbspon, Cfl2, Ctbs, Itm2c, Tmem33, Itfg2, Fstl3, Ppil1, Slc1a3, Xkr8, Smyd5, St6gal1, GM7935, Arhgef26, Ptprs, Cst7, Aplnr, Lsm2, Trim26, Cald1, Gins3, Wdr89, Mbd2,
Akr1c1, S1pr1, Emd, Ssr1, Mix23, Nelfb, Impact, Ap3s1, Plaur, Inip, Hnrnpd, Nol9, Mtg1, Fam120b, Ell2, Crym, Asns, Slc37a4, Cdc25a, Ecscr, Ssu72, Naprt, Hdac11, Fstl1, Ubiad1,
Pole, Hibadh, Ccng1, Tmem62, Tbrg4, Ppil4, Smc2, Xpot, Ces1d, Socs2, Zfp217, Lysmd2, Foxk2, Ddx46, Dcaf4, Cep78, Emc6, Tp53rkb, Chsy1, Zzz3, Cth, Lsm10, Exo1, Upf3b, Psme4,
Asf1b, Terf1, Rabggtb, Rab21, Eif2b2, C9orf72, Icoslg, Hycc2, Pzp2, Trip6, Man1b1, 4933427D14Rikl, Tardbp, Ano9, Pcca, Tacc2, Btbd6, Tnfrsf12a, Sqor, Ccdc47, Polr1h, Tcp1, Cacna1f, Basp1, Grpel2,
Nfib, Mylk, Cyb5r3, Phlda3, Ankhd1, Rpl7l1, RPL31-PS25, Selenot, Sdad1, Josd1, Srp19, Abcb11, Etfdh, Adipor2, Bloc1s1, Card19, Enpp2, Wdr70, Rbm28, Cables1, Snrpa, Aebp2, Rbfox2, Eif5a, Ddx59,
Pias3, Tmx1, Gimap4, Aimp2, Mcm7, Neurl3, Mast3, Ankrd46, Fbxo46, Sgce, Gtf2i, Emcn, Neu2, Slc30a10, Rap2c, Fam124a, Gsdmd, Apoa5, Jpt2, H2ax, Rnf128, Frmd6, Mims2, IRGM1, Spsb4,
Ddx20, Slc43a1, Osgin2, Bmf, Mcee, Ccdc22, Nup43, Zswim7, Man2a1, Etaa1, Aspdh, Sh3bp5, Rasgef1b, Hfe, Ufsp2, Zyg11b, Hes6, LOC100911253, Katna1, Fan1, Srxn1, Mnd1, Zfp652, Ccm2, Cinp,
Bbs7, Tnpo1, Fancb, Dtwd1, Snrpa1, Dph3, Mtx1, Slc19a1, Mpg, Gosr2, C5h1orf210, Dmtn, Lynx1, Ticam1, Cyp7a1, Lama3, LOC102556004, Decr2, Fam8a1, Rab5a, Rnls, Nit2, Ntpcr, Mfsd2a, Tradd, Dcaf10,
Zfp280c, Isy1, Bcl6b, Pnp, Srp68, Rassf1, Ackr4, Ppp1r9b, Plpp5, Rad17, Cyp2a2, Klf15, Pak1ip1, Fam107b, Zfp664, Gck, Kti12, Cnot7, Acox2, Prkx, Gdap2, Ccdc149, LOC100909675, Gpr155, Trim27,
Nrep, Lims2, Pdzph1, Nectin1, Nxt1, Dnajc9, Dtymk, Chmp1b, Krcc1, Rmnd1, Psph, Pqbp1, Angel2, Acox3, Abcc8, Hm13, Acss3, Slc12a8, Arhgap18, Ca1, Lasp1, Hsd17b6, Igsf10, Wdr46, Map2k6,
Cd48, Vma22, Klhl18, Lcmt1, Ca14, Fyb1, Gpld1, Etnk2, Ppie, Mki67, Saraf, Suco, Creld1, Zfp266, Rara, Paqr7, St8sia3, Coq8b, Os9, Pfkm, Zfand3, Zfand2a, Adap2, Fnta, Dpysl2,
Rnasel, Fuca1, Eif3k, Tsc22d3, Ctu2, Nol8, Ipo5, Acadsb, Scoc, Btg2, Arhgap11a, Blcap, Armcx3, Ska1, C1qtnf2, Yars2, Arl14ep, Angptl3, 2610008E11Rikl, Pomk, Tmco4, Mus81, Spint2, Cmtm6, Cpped1,
Ccdc134, Adck5, Utp14a, Plekha1, Dhx30, Ypel3, Las1l, Nus1, Gemin2, E2f1, Utp18, Slc7a5, Trim14, Mmut, Timp2, Pigp, Chpt1, Rps8, Lrp12, Trappc4, Ssr2, Bphl, Tspan33, Kdelr3, Nr1h4,
Fgfr3, Trmt1, Kyat3, Tmem252, Zfp496, Slc39a8, Gpr180, Itgb3bp, Epm2aip1, Slc22a25, Wee1, Lysmd3, Rcor1, Yars1, Slc25a20, Tafa1, LOC100912002, Pdcd2, Tcfl5, Mief2, Rig1, Tasp1, Brca2, Rnf5, Ddit3,
Fgd5, Rbm38, Tent5a, 6430548M08Rikl, Gpn2, Wrnip1, Slc12a4, Islr, Gpatch4, Mettl16, Lama2, Abcb9, Slco1a1, Tef, Alox5ap, TRIM34B, Eif2s2, Acbd6, Rxrg, Prmt3, Plek2, Sbk1, Col4a5, Shcbp1, St8sia1,
Sanbr, Atxn2l, Ddx50, Cebpz, She, Rnf4, Crip2, Farsa, Arl10, Agl, Tmem234, Tmem230, Aadac, Ppp2r2d, Herpud2, Add3, Trim36, Melk, Slc38a3, Agtpbp1, Fbln5, Lrrc51, Pold3, Atp2b1, Clcn3,
Cab39, Hmgcs1, Crybg2, Cela1, Mtpap, Ppp1r2, Wdr18, Sec24d, B4galt3, Cdc42se1, Cyp2c23, Ccdc137, Acads, Cdc45, Naglu, Acot2, Dhx16, Rnf20, Npdc1, Inhba, Paxbp1, Slc30a3, Mrps14, Rhbdd1, Mogs,
RGD1559600, Aaas, Ulk2, Polr1a, Slco2a1, Fdx2, Nkiras2, Pole2, Impdh2, Slc25a13, Amy1, Senp3, Klhl21, Esrrg, Sigirr, Srp54a, Tmem43, Pde4b, Clba1, Camsap2, Noc4l, LOC100909912, Ddias, Hdc, Zfp639,
Med9, Brpf3, Chd7, Prickle1, Hbs1l, Htatip2, Nol10, Flot1, Nudcd1, Hgsnat, Nars1, Pycr2, Rpp14, Nomo1, Abcc3, Hirip3, Arhgef37, Polr3d, Sdc4, Mmachc, Pcmtd2, Mcm6, Ifrd2, Rps5, Rad51c,
Mab21l3, Fpgt, Cars1, Dscc1, Epb41, Emg1, Uhrf1, Rspry1, Abca8a, Ccno, C1h6orf120, Atox1, Kdsr, Fzr1, Hcfc2, Ptprk, Ormdl2, Baz1a, Ppard, Ndst1, Mmp15, Cd99l2, N4bp2l1, Hck, Dhtkd1,
Cep120, Sult1c2a, Atad2, Mllt1, Eogt, Papss1, Maged2, Taf1d, Secisbp2, Fn3krp, Snrpd3, Igtp, Tmem245, Clec1b, Snx16, Hat1, Pacrgl, Cpb2, Gjb2, Mlxipl, Cdk5rap2, Junb, Ptrh2, Eaf1, Timm9,
Evl, Otud4, C10h17orf58, Tmsb15a, Osbpl1a, Shisa5, Zfp280d, Pim3, Plaa, Arl1, Tspan12, Tepsin, Agmat, Srcap, Rasgrp2, Chdh, Idnk, Aff1, Depdc7, Gypc, Chordc1, Tafa4, Ogt, Atp2a2, Adgrl1,
Ppp1r3b, Pinx1, Tmem79, Parn, Mex3c, Icam2, Tmem97, Cpsf2, Hexim1, Emc9, Abitram, Cyp8b1, Plg, Nsdhl, Ago2, Brk1, Lyar, Siva1, Ca7, Irf9, Smg5, Pdia6, Spin4, Mgst3, Ca2,
Xdh, Ube2k, Minpp1, Slc44a4, Tmem150a, Mdm2, Cpeb1, Rnpc3, Cdk8, Lto1, Pbx3, Eef2k, Tnik, Selenbp1, Utp4, Pcgf6, Pgam5, Nop2, Nqo2, Sh2b1, Acot13, Serpina11, Dnph1, Tor2a, Cmss1,
Stil, Phyhd1, Sec16b, Ppfibp2, Slc30a7, Mmp24, Ankrd10, Dnajb11, Cmbl, Zng1a, Taf6l, N4bp2, Arfip1, Frmpd4, Cxadr, Aamdc, Nasp, Kank1, Uggt1, Nip7, Tmem176b, Sestd1, Gab1, Pls3, Asap2,
Slc4a4, Tmem123, Taf4b, Eepd1, Map2k1, LOC100912041, H2al2l, F12, Itga5, Cyth2, Hus1, Btg3, Med30, Cyp51, Tatdn2, Amigo1, Ndc1, Klhdc2, Clpp, St3gal1, Lrrfip1, Serpinh1, Elp5, Mrps18b, Erh,
Rrp9, Orc3, Tex30, Mga, Jmjd6, Smim1, Rcn1, Krr1, Aktip, Tbcel, Clock, Get1, C13h1orf115, H2az1, Ctdspl2, Tmem185b, Pkib, Apbb3, Tubb4b, Dhcr7, Lamp2, Tdp1, Mettl13, Klc4, Cct2,
C8h11orf65, Cldn3, Spindoc, C7h8orf33, Eif1ad, Arih1, Setd4, Wdr43, Ube2c, Pop7, Ptbp1, Appl1, Abcg8, Higd1a, Gclm, Bcap31, Cdca8, Ptprn, Hnrnpdl, Tspan9, Rab17, Casp3, Akr1b7, Golga5, Fbxl5,
Cdk12, Chuk, Aldh4a1, Gcdh, Fbxo30, Pbx1, Farsb, Eci2, Clasp1, Phc1, Olfml2b, Scd, Nhlrc2, Cryzl1, Bsg, Smn1, Zfp688, Hacd2, Cenpq, Txlna, Topbp1, Elapor1, LOC100909491, Thoc1, Msrb2,
Rnf138, Arhgef28, Nktr, Nolc1, Ifgga2l1, Adamts7, C8b, Ifi44, Hacd1, Mvd, Abcc6, Ikzf5, Zranb2, Ppp2r5e, Cilk1, Tbc1d14, Dnaaf9, Ebag9, Naa16, Pcgf1, Myo5a, Fam174c, Sema3c, Fam89b, Txnl1,
Sds, Ddx54, Pde10a, Mknk2, Cpq, Pdp1, Pgs1, Nck1, Ddx42, Nt5c3b, Eif3a, Zfp593, Zwint, Agtrap, Hspb1, Heatr3, Hebp1, Snrpd2, Exosc8, Nsun2, Ift54, Psma7, Rcc2, Ppp1r15a, Mybbp1a,
Ugt2b1, Phtf1, Aurkb, Qprt, Fastkd3, Rbms2, Azin1, Eef1akmt1, C2cd5, Btbd1, Ascc3, Phkb, Mier3, Cebpd, Smarcb1, Rps11, Ss18, Zmat1, Snx15, Noc2l, Ppm1g, Cyp2c13, Kpna1, Lats1, Cd1d1,
Mad2l2, Spink1, Cdyl, Arhgap6, Ctps1, Ppdpf, Dhrs3, Osbp, Stambpl1, Prc1, Zfp467, Enpp5, Abhd14b, Rnf141, Gadd45a, Omd, Atg9a, Itgb1bp1, Abraxas1, Mphosph10, Manf, Tbc1d31, Il23a, Pogk, Reep3,
Bloc1s2, Jak2, LOC102554026, Msto1, Pabpc4, Yipf1, Rfc2, Gmnn, Hnrnpf, Tspyl2, Psat1, Phf20l1, Dot1l, Ube2j2, Txnrd1, Llph, Cyp26b1, Ift20, Nol3, Pyroxd2, Wipi1, Numb, Exosc5, Nop56, Alg10,
Rcn3, Erbb3, Ghrl, Aqp7, Extl1, Vamp7, Pvr, Tsg101, Mcm8, Ralgps2, Pecr, Sybu, Zfp598, Pet100, Agfg1, Tnfsf13, Ccar1, Gcgr, Eci3, Resp18, LOC100912449, Gpn3, Arl2bp, Ankh, Anpep,
Cenpn, Tomm70, Adss1, Tomm20, Polr1e, Nrcam, Dpp8, Ccdc92, Ufl1, Rprm, Paxip1, Cdk13, Aimp1, Slc39a4, Dhx40, Eif4e3, Cope, Hdgf, Taok3, Vrk1, Smpdl3b, Lipc, Atg13, Tmem39b, Afp,
Arfgap3, Mogat1, Sik3, Stk11ip, Usp9x, Tmem147, Mis12, Eif3m, Anapc7, RT1-S3, Nsun6, Slc12a2, Bicd2, Hoga1, Slc35d2, Ctdsp2, Eif4ebp1, Aen, Rbm34, Zfyve27, Pgpep1, Galk2, Neil1, Bet1l, Ppil3,
Kcmf1, Slc5a6, Psmg3, Tyw3, Spc25, Slc31a1, Atrnl1, Heatr1, Copb1, Serpina3n, Eif3d, Trim2, Myo5b, Prtg, Ercc6l, Arhgap42, Cited2, LOC102554481, Fkbp8, Bag5, Tesk1, Cd59b, Sult1c3, Rpl18, Sgtb,
Rarres2, LOC102546572, Eva1a, Tspan6, Pnisr, Irf6, Eif4b, Bcl9l, Castor2, Agxt, Exosc1, Alyref, Lgals2, Ufm1, Ptrh1, Pkmyt1, Tfe3, Aldh18a1, C1h9orf40, C10h16orf90, Nufip1, Vti1a, Srp9, Osbpl5, Fgf21,
Mme, Rab30, Hipk3, Ttc32, Rpp30, Camlg, C5h1orf122, Cbll1, Rtn4, Tial1, Mreg, Lmna, Chic2, Qtrt1, Orc2, Cfhr4, Xpo4, Cbx5, Tgfbi, Faap20, Gstm3, Hspb8, Thumpd3, Ccdc91, LOC102547242,
Bdh1, Cdc34, Nme3, Gatm, Mindy3, Onecut2, Cox6a2, Rpl27a, Cant1, Pld1, Slc13a5, Papss2, Tacc3, Eef2, Dlgap4, Mapk8, Ofd1, Rtn4rl2, Pabpc1, Klhdc8a, Nmd3, E2f2, Sike1, Cisd2, C4bpb,
Adpgk, Abca1, Cyp2d3, Akap8, Trim37, Tmem176a, Tmem41a, Zfhx4, Slc6a12, Rsrp1, Tmem140, Utp11, Atmin, Calr, Mcoln2, Mphosph6, Echdc3, Anp32a, Scly, Praf2, LOC100912991, Cby1, Dph5, Rfc4, Pi4k2b,
Slc39a10, Atad5, Mllt10, Fuca2, Cdca7, Ppan, Rabac1, Ap1ar, Thoc5, Bhmt2, Ociad2, Eif6, Arl4a, Rpp40, Aplp2, Ppp2r5a, Klc1, Spata33, Timeless, Nle1, Poc1a, Med29, Ywhah, Eif4e2, Yaf2,
Jagn1, Eif2ak1, Camsap3, Klf12, Arl8a, F9, Gdf15, Fbxl12, Mtfp1, Sez6, Spdl1, Tmem59, Lhpp, Hscb, Znrd2, Zfp787, Abraxas2, Preb, Nr1d2, Dusp5, Epha2, Slc29a1, Ahctf1, Elovl5, Apon,
Fam117b, Rfc5, Ncaph2, Slc39a6, Ets2, Nfu1, Smap1, Spc24, Slc6a13, Sdf2l1, Nit1, Copa, C10h17orf100, Luc7l1, Galt, Rpl14, Ptprf, Mbl1, Ube2q2, Pdcd11, Fndc4, Cenpl, Igf2bp3, Ints11, Trib3

Set: 24hr ethionamide
